Gene list: CPC006 SW948 6H-BRD-A36630025-0.35
Species: Homo sapiens
Database: Enrichr library LINCS L1000 Chem Pert
Set type: genes differentially expressed after treatment with a drug or compound
Resource: https://clue.io/

Up-regulated or higher (51):
AASS, ADRA1A, ANO10, APOA1, APRT, ART3, ATN1, AZGP1, BBS4, BTC, CLEC16A, COLGALT2, CYP2A7, DDX27, DLD, EPS8, FKBP4, FN1, FNDC3B, FOXG1, GNAI3, GRB10, HEBP1, HLTF, IL16,
ITGB3, JMJD7, KCNJ12, KDM4B, KIF18B, KIF1B, KIRREL1, LHX1, LILRA2, NCK2, NPBWR2, NPRL3, NR2F6, OAS1, PDE4DIP, PEBP1, PMP22, PMPCA, PNLIPRP2, RARB, RFNG, RTN3, ST3GAL6, THRA, TRIB1,
TUBB6

Down-regulated or lower (70):
ABCA6 ACTB ADAM28 ADK ADM AHSP AKIRIN2-AS1 AKR1A1 ALDH4A1 ANK3 ANKRD10 APPBP2 ATP2C1 ATP5MJ ATP6V1D B9D1 BAD BMP3 C2orf72 CACNB1 CACNG4 CACNG5 CALY CAMK2B CASP9
CAV1 CCDC33 CENPE CKLF COG7 COL19A1 COMMD4 COMT CTRB2 CTTN DAXX DDR2 DEFB1 DNAH9 DSG2 EDN1 EGR1 EHMT1 EIF2B3 FERMT2 FOXD2 FOXF1 GABRR2 GSTZ1 HTR3A
IL4R KIF2C KIF5C MAMLD1 MYL9 NPC1 NRF1 NUP62 PPP1R14B PRKAR1B PRR15L PYCR1 QTMAN REEP4 RUVBL1 SOX11 SYNGR3 VAT1 XBP1 YKT6
